Organism: Homo sapiens
Source: Enrichr library L1000 Kinase and GPCR Perturbations
Set type: genes differentially expressed after knockdown, knockout, mutation or overexpression of the named gene
Resource: https://clue.io/

Up-regulated or higher (300):
ABHD6, ACBD3, ACVR1B, ADAM17, ADAMTS12, ADAMTS6, ADAT1, ADORA1, ADPRH, AGGF1, AGPAT4, AKT3, ANGEL1, ANXA2P3, APBB2, APOL5, ARAP1, ARHGAP24, ARHGEF4, ARHGEF9, ART1, BPY2, BTBD18, BTF3, C13ORF41,
C5AR2, CACNA1C, CACNG1, CACNG2, CAMKV, CAV3, CCDC134, CCPG1, CD44, CDADC1, CDC42BPA, CHRNE, CYP11B2, DCAF8, DCLK2, DGCR6L, DIAPH2-AS1, DNAH2, DNAJA4, DOCK9, DOT1L, DPEP1, DRD1, DRP2, DSCR4,
DYRK1B, EDA, EIF3E, EML1, ENDOU, EPHB2, EPM2A, ERC2-IT1, EVI5, FAABTP, FAM204A, FBLN2, FBXL14, FBXO38, FBXW10B, FGF18, FLJ11292, FLJ21369, FLRT1, FNBP4, FOXH1, FUBP3, FUT3, FUT6, FUT9,
GABARAPL3, GABRA4, GABRB2, GAD2, GATA2, GCM2, GFM1, GGA3, GID4, GM2A, GNAO1, GNAT2, GNRH1, GOLGA8G, GPR25, GPR32, GPR37L1, GPR85, GRM6, GTF2F1, GTPBP10, H2BC13, HCG26, HCG4B, HCRTR1,
HECA, HECW1, HEXA-AS1, HIF3A, HOXB3, HRH4, HS3ST3B1, HSD17B14, HTR1E, HTR2A, HTR3B, ICAM5, IDS, IFNA16, IFNA21, IFT57, IKBKB, IL36R, IMPG1, ITGA8, KCNC2, KCND1, KCNJ5, KDM6B, KERA,
KIAA0509, KIAA1654, KIR2DL1, KLHL22, KLHL27, KRT12, KRT32, KRT83, KRTAP2-4, KXD1, LDAH, LDB1, LDLRAD4, LGALS13, LGI2, LILRA5, LINC00574, LOC100272228, LOC647070, LOC729164, LOC80054, LRCH1, LRTM1, MAG, MAGEL2,
MAP2K7, MAP3K20, MAPRE3, MAU2, MED18, MEF2D, MEGF6, MFSD11, MGC4859, MID2, MMP11, MMP27, MR1, MTHFSD, MTRF1L, MUC3B, MYBPH, MYF5, MZB1, NCDN, NCOA3, NDUFAF5, NFAT5, NIPAL3, NKRF,
NPY4R, NR2E3, NRIP2, NUBPL, NUDT7, OCLM, OCM2, OPN1SW, OR12D3, OR1G1, OR2B2, OR2J2, OR2J3, OR3A1, OSBPL2, P4HTM, PABPC4, PAPOLG, PARVA, PCDHGA11, PHKA2, PI4K2A, PKNOX1, PLA2R1, POFUT2,
PPFIA2, PPP1R37, PPP1R3D, PPP2R5E, PPP4R4, PRDM9, PRKAG2, PRX, PSG11, PVT1, QPCTL, RAD51D, RASAL2, RECK, RGS6, RIC3, RNPEPL1, RRH, RRP8, RXFP3, SCAND2P, SCN2B, SCN3B, SCRN3, SEC24D,
SEMA3D, SENP6, SKIL, SLC22A13, SLC25A14, SLC28A2, SLC2A4, SLC35E1, SLC4A5, SLC7A4, SLC9A7, SMAD6, SOX1, SP4, SPATA7, SPRYD7, SPTLC3, SRD5A3, SRPK3, ST3GAL4, STK25, SYNJ2, TAAR5, TACR1, TAS2R13,
TAS2R16, TAS2R7, TAS2R8, TAS2R9, TASL, TBX6, TBXA2R, TCL6, TCP11L1, TEK, TEX41, TIGD6, TLL2, TMEM144, TMEM214, TNFRSF10C, TNFSF8, TNK2, TP53AIP1, TRBV10-2, TRIM29, TRIM45, TRIP11, TSPAN2, TTI2,
TTLL5, TXNDC15, UBQLN4, UBR2, UBXN4, ULK4, UNC93A, USP49, VAC14, VEZT, VPS50, VPS53, WHR1, WRNIP1, ZC4H2, ZER1, ZIC4, ZNF235, ZNF391, ZNF44, ZNF440, ZNF446, ZNF613, ZNF75D, ZW10

Down-regulated or lower (300):
RUBCN, COX10, GNG12, PHC2, CLASP1, MASP2, HTR5A, CCDC86, ABCC8, PRKAA2, RIF1, GCNT2, USPL1, UBQLN3, FAM163A, LDHAL6B, PAICS, RNF32, POU3F3, DNAJC9, KLHL25, HARS1, EPRS1, FLJ13224, SNAI1,
INSL6, LOC220077, YKT6, NUP160, ZP2, DLAT, PWP2, DYRK1A, CLCN2, STAG1, PIK3C3, SAMM50, POU3F1, PLOD3, CD160, ITPKA, OR3A2, CATSPERZ, CCL16, HLCS, RPS23, ANKMY1, MAN1B1, MYH7B, RPS18,
HEATR6, ZNF324B, MBL2, IL3RA, RPS15, SETD4, TMED10, UCP3, EEF1AKMT2, GLE1, RRP1B, FNDC8, RPL7A, GABRA6, GPT, RPLP0, URB2, CHIA, IFT38, KRTAP4-7, ZNF839, SCN5A, ODF2, CAAP1, UBE3A,
ARHGEF12, GCN1, HTT, TRAP1, DHX57, ACSBG2, GRM1, TMX1, WDR74, SMIM8, ADAM8, FASTKD2, AGO1, ANK1, EIF4EBP2, PDCD1, DHX38, ZNF221, RDH8, ALDH1L1, MCM3AP-AS1, FEM1B, GART, ABHD8, GUCA1B,
CDH22, EFL1, USP6NL, RBM15, SMYD5, CHRD, CLOCK, MADD, VPS45, MCM6, LETM1, ARR3, KRT19P2, CRYZ, MCM3AP, LSM7, EDRF1, IRGC, PFKFB4, NRF1, FLOT2, LFNG, SSX5, CACNA1S, PMPCA,
DTNB, POLE, MAPK11, GLUD2, PDS5A, REXO4, RPS10, ENTR1, PPIEL, SEMA4G, PIGN, FAM90A1, PCDHB13, RPL23A, SUMO3, MATN4, GCDH, INTS5, CTAGE9, POLR2A, LOC100130741, NUP188, ATP2B3, DR1, PRKAA1,
UBOX5, B4GALT1, PLA2G6, NUP85, ZNF419, COG2, NUP210, ZC3HAV1, COL19A1, SPR, PRM1, PTPRS, AURKC, LOC100129250, TAF4, SKP2, SCFD1, SCN1B, ARL6IP4, CNTFR, STUB1, PTCD3, CTPS2, C22orf31, OAZ3,
NUP88, HIRIP3, CT62, GEMIN2, RBM19, FOXL1, HUWE1, DALRD3, PES1, TRIM14, KSR1, GLG1, RPS15A, RAP1GDS1, FGF3, CNGB3, PIAS2, UCN, PAPOLA, LAMA1, IVD, PCYT2, RMND5A, HDAC3, NEURL1,
KIF25, NECTIN1, KTN1, POLR3F, NTN3, FBP2, FASTKD4, FBXO24, NOC2L, CST5, PRKCSH, HK1, SNX17, PLA2G3, MRPL12, FRMD8, RBFA, TCTN1, EFCAB6, PRMT2IP, PFN1, STAC, GAD1, NR3C1, KCNQ2,
CRADD, SLC17A2, CPS1-IT1, PCDHB11, TOP3A, ACTR1B, CLDN11, GNG13, RUVBL1, USP7, HADHB, DNM1L, ECSIT, CCDC28B, GGA1, ARPC5L, COPS5, MYH6, WDR55, CNBP, CPSF6, VCX2, PANK4, DIAPH1, RAB3GAP2,
SERBP1, PRUNE1, SFI1, C8A, FAM66D, URB1, GRK4, ATAD3A, TSPAN4, FBXO41, KRT85, TCHH, ASMTL-AS1, PCDHB3, CLUH, TIMP1, RHBDD3, APC2, RAD54L2, TRAV8-3, PRPS1L1, PRDM8, ABCC6, CROCCP3, SZRD1,
APTX, ZNF33B, OAS1, SLC25A31, FMO5, KIF22, POLR2F, STMN3, NPAS1, NFX1, CSF2RA, ZFR2, CRHR2, CYSLTR2, TBX10, SNW1, GSTCD, HSPA14, POP1, CHRNB4, YES1, NME5, INTS9, HADHA, CPLX2

Gene list: RIPK1 knockdown 96h A375
